Isoniazid
Homo sapiens, Enrichr library LINCS L1000 Chem Pert Consensus Sigs

Set type: genes differentially expressed after treatment with a drug or compound
Resource: https://maayanlab.cloud/sigcom-lincs/#/Download

Up-regulated or higher (245):
A2M, ABCA2, ABCA8, ABCB1, ABLIM1, ACSF2, ADAT1, ADGRA2, ADGRL2, ADI1, AKAP12, ALCAM, ALDH2, AMD1, ANPEP, AP2A2, APOBEC3C, ARHGAP29, ARMCX2, ASPM, ATP5MF, BBOX1, BCHE, BIN1, BIRC5,
C1RL, C3, C7, CASP10, CAV1, CAV2, CCL19, CD40, CD81, CDC42EP4, CDH2, CDKN1B, CDKN2C, CENPE, CENPF, CEP68, CKB, CLCA2, CLU, COCH, COG7, COL4A6, CPM, CREB1, CRIP1,
CX3CL1, CXCL1, CXCL13, CXCL14, CXCL2, CXCL3, CXCL6, DENND5A, DHFR, DHX40, DIXDC1, DLD, DLGAP5, DLK1, DMD, DNASE1L3, DPYD, DPYSL2, EDN3, EIF4G1, ENO1, ENPP2, EXT1, F2R, FABP1,
FABP7, FAM3C, FBLN5, FBXO11, FHL1, FIS1, GALC, GALNT6, GATAD1, GIPC2, GLIPR1, GNAI1, GOLGA8H, GPM6B, GREB1, GRIA2, GSDME, GSTA1, HEY2, HHEX, HIP1, HLA-DQA1, HMGCS1, HOPX, HPGD,
HSPA8, ID1, IGLL1, IL13RA2, IL18, IL32, IL33, INPP4B, ITGAE, JCHAIN, KIF11, KIF15, KIF20A, KIF3B, KLK3, KPNA2, KRT1, KRT7, L1CAM, LAPTM4B, LGALS1, LGALS2, LGALS3BP, LPAR1, LTF,
LY75, MAGEB2, MAGED1, MARCKSL1, MAT2A, MATN2, MCAM, MDK, ME1, MET, MICAL3, MICU2, MMP7, MMRN1, MPPED2, MS4A1, MSMB, MSRA, MSX1, MYL6B, NDFIP1, NEFH, NELL2, NES, NFASC,
NHERF1, NID1, NR2F1, NTRK2, OLFM4, OLFML2A, ORC5, OTULINL, PAPSS2, PBLD, PCNA, PCOLCE2, PCP4, PCYOX1, PDGFC, PDZK1IP1, PFN1, PGGHG, PHACTR4, PIP, PLCB1, PLIN3, PLK2, PLPP3, PLSCR4,
PNMA1, PNMA2, POLR2L, PON2, PON3, PPP1R13B, PRKACA, PRKAR2B, PRKCA, PRPF19, PRPF4, PRR11, PRUNE2, PSIP1, PTHLH, PTP4A2, PTX3, PUF60, RAB38, RAC2, RAD23B, RASSF4, RFTN1, RGN, RGS5,
RHOB, RND3, RNF125, RNF167, RUNDC3B, SALL1, SCGB2A1, SDHAF3, SIRT3, SLC14A1, SLC26A3, SLC47A1, SMC1A, SMC2, SMPDL3A, SOD2, SORBS2, SPARC, SRPK2, SSBP2, TARBP1, TARP, TBX3, TCAF1, TCF7,
TCTA, TFPI, TFPI2, TGM2, TOP2A, TRIP13, TRIP6, TRRAP, TSNAX, TSPAN12, TUBA1A, TUBB4B, UBE2G2, UGT2A3, WFDC2, YKT6, YWHAB, ZKSCAN1, ZNF226, ZNF512B

Down-regulated or lower (245):
EMP2, PAN2, STUB1, SPP1, CAPN1, CD53, BIK, COL10A1, PPT1, IRS1, ATF3, VASH2, PAPSS1, CDKN1A, SNAI2, DDIT4, PDGFRA, EPYC, MMP11, UAP1, NMRK1, STC1, TPSAB1, CHSY1, COL2A1,
CDC42SE1, NRN1, CD55, GPX7, APBB2, TRPM4, MMP13, TPSB2, RNASE1, MAFB, DOCK9, TWIST1, CEMIP, SLCO4A1, CBS, WIPI1, AEBP1, IFIT2, NBL1, ABCC5, SLC38A2, ADRB2, SLC7A8, CARMIL1, INHBA,
TGFBI, R3HDM4, PELI1, MMP1, CEBPA, BTG1, THBS2, ADAP1, FST, SLC30A1, MRPS2, IL1R1, EMP1, THY1, L1TD1, CASP2, NFATC1, FBLN1, SRPX, OXA1L, COL15A1, PSAP, SPRR3, FOSB, LRRC15,
KRT81, SPINT1, GPX2, S100A8, NFKBIE, SLC25A14, STK26, MAPK6, ZBTB18, DNAJA3, MOXD1, EPB41L4B, PLXNC1, COPS8, MFAP5, TNFRSF21, SH3BP4, TENT5A, TFF2, RHBDF1, SERPINF1, FAP, NUAK1, P4HA1, GNA15,
REG1A, SDS, S100A7, COLEC12, MED1, EGFL6, PSMF1, DPP4, MT1G, NINJ2, GCHFR, HDLBP, STK10, MXRA8, CRISP3, WNT2, PLPP2, TOX3, SMYD2, EPHB2, TPD52, GFPT2, OLFML3, C1QTNF3, SMARCA2,
SFRP4, MID1IP1, STAP2, CTSL, CHAC1, TFF3, COQ8A, PSMA5, MX2, ATF4, GFPT1, GPNMB, LTBP1, PDZRN3, RGCC, ACTG2, GREM1, ALOX5, HERC5, RGS16, LMCD1, TPST2, GDF15, SLC38A1, SERPINA3,
CTSK, LGR5, MAL, ENOPH1, SLC20A1, CDH1, PDGFRL, MT1M, SRPRB, ENPP1, RSAD2, GADD45A, APOC1, PTDSS1, RPL10, SPON2, MYO1B, GPC3, INSR, GMDS, SLC19A2, KDM5D, NFKB2, PLAU, EIF1AY,
DACT1, IL1RN, IMPA2, DHRS3, NUPR1, LPL, TRIM29, KCNS3, EVI2A, TOB1, TXNIP, KRAS, RPS4Y1, HEPH, CDH11, S100A9, ADIRF, ZFAND1, TSC22D3, S100A14, ADM, MXRA5, ZNF586, PAEP, HIVEP2,
LGALS3, HEXB, EIF2AK2, MAP1LC3B, ASPN, BCAS2, SPON1, PCOLCE, NFATC4, EPS8L3, INHBB, HSD17B2, TMPRSS4, CRISPLD2, GAS1, HOMER1, DCN, ESRP1, COL5A1, FGFR2, MRPS16, SNAP23, OAS1, GMPS, MMP19,
COL8A2, ELF4, E2F2, TMBIM1, COMP, ACSL1, SPINK1, ADO, DDX3Y, ITPR3, SDC1, LEF1, OASL, CSDE1, PTGS2, COL5A2, MAMLD1, STXBP2, TMED3, ZNF395
